Set: fluorouracil homo sapiens gpl550 hme-cc gds1627 chdir
Species: Homo sapiens
Database: Enrichr library Drug Perturbations from GEO 2014
Study: GDS1627
Set type: genes differentially expressed after treatment with a drug or compound
Resource: http://www.ncbi.nlm.nih.gov/geo/

Up-regulated or higher (56):
- YWHAH (tyrosine 3-monooxygenase/tryptophan 5-monooxygenase activation protein eta)
- PFN1 (profilin 1)
- Z36782
- ADAM15 (ADAM metallopeptidase domain 15)
- GSS (glutathione synthetase)
- RNU2-2 (RNA, U2 small nuclear 2)
- HMGB1 (high mobility group box 1)
- WDR46 (WD repeat domain 46)
- TXNDC12 (thioredoxin domain containing 12)
- TPX2 (TPX2 microtubule nucleation factor)
- 19975
- ZC3HC1 (zinc finger C3HC-type containing 1)
- CYCS (cytochrome c, somatic)
- TUBA1A (tubulin alpha 1a)
- OR7D2 (olfactory receptor family 7 subfamily D member 2)
- NEUROD1 (neuronal differentiation 1)
- AP1B1 (adaptor related protein complex 1 subunit beta 1)
- STX18 (syntaxin 18)
- GRB7 (growth factor receptor bound protein 7)
- MIEF1 (mitochondrial elongation factor 1)
- VPS8 (VPS8 subunit of CORVET complex)
- SLC35F2 (solute carrier family 35 member F2)
- MCFD2 (multiple coagulation factor deficiency 2, ER cargo receptor complex subunit)
- CDK1 (cyclin dependent kinase 1)
- PXMP2 (peroxisomal membrane protein 2)
- VANGL1 (VANGL planar cell polarity protein 1)
- FXR2 (FMR1 autosomal homolog 2)
- TMEM132A (transmembrane protein 132A)
- NPTXR (neuronal pentraxin receptor)
- SCCPDH (saccharopine dehydrogenase (putative))
- LOC654433
- MRM2 (mitochondrial rRNA methyltransferase 2)
- TMCO6 (transmembrane and coiled-coil domains 6)
- HEMK2 (HemK methyltransferase 2, ETF1 glutamine and histone H4 lysine)
- CCNB1 (cyclin B1)
- Z36789
- H2AX (H2A.X variant histone)
- WT1 (WT1 transcription factor)
- H2AZ1 (H2A.Z variant histone 1)
- SIAE (sialic acid acetylesterase)
- SLC10A1 (solute carrier family 10 member 1)
- ASNS (asparagine synthetase (glutamine-hydrolyzing))
- ACD (ACD shelterin complex subunit and telomerase recruitment factor)
- MYL12A (myosin light chain 12A)
- 19369
- TUBB2A (tubulin beta 2A class IIa)
- SEPTIN8 (septin 8)
- PIEZO1 (piezo type mechanosensitive ion channel component 1 (Er blood group))
- FUS (FUS DNA/RNA binding protein)
- 19599
- DECR1 (2,4-dienoyl-CoA reductase 1)
- CRTAP (cartilage associated protein)
- ELP5 (elongator acetyltransferase complex subunit 5)
- 18662
- GYG2 (glycogenin 2)
- CDC25B (cell division cycle 25B)

Down-regulated or lower (69):
- SOX4 (SRY-box transcription factor 4)
- NFKBIA (NFKB inhibitor alpha)
- MTHFS (methenyltetrahydrofolate synthetase)
- ABL2 (ABL proto-oncogene 2, non-receptor tyrosine kinase)
- AK024126
- FNTA (farnesyltransferase, CAAX box, subunit alpha)
- ZYG11B (zyg-11 family member B, cell cycle regulator)
- ZXDB (zinc finger X-linked duplicated B)
- EML2 (EMAP like 2)
- MPDU1 (mannose-P-dolichol utilization defect 1)
- SSR1 (signal sequence receptor subunit 1)
- SLITRK6 (SLIT and NTRK like family member 6)
- KITLG (KIT ligand)
- 19611
- SEC31A (SEC31 homolog A, COPII component)
- PTEN (phosphatase and tensin homolog)
- RPS6KA4 (ribosomal protein S6 kinase A4)
- KIAA1143 (KIAA1143)
- ELOA (elongin A)
- DOCK4 (dedicator of cytokinesis 4)
- IFT27 (intraflagellar transport 27)
- OS9 (OS9 endoplasmic reticulum lectin)
- GAPDH (glyceraldehyde-3-phosphate dehydrogenase)
- AW511174
- ZNF692 (zinc finger protein 692)
- GIPC2 (GIPC PDZ domain containing family member 2)
- GPR108 (G protein-coupled receptor 108)
- RAB40C (RAB40C, member RAS oncogene family)
- FZD5 (frizzled class receptor 5)
- 16667
- AK022839
- RSL24D1 (ribosomal L24 domain containing 1)
- SRRM2 (serine/arginine repetitive matrix 2)
- RPS26 (ribosomal protein S26)
- STC1 (stanniocalcin 1)
- ESYT2 (extended synaptotagmin 2)
- RNF2 (ring finger protein 2)
- THAP11 (THAP domain containing 11)
- EDF1 (endothelial differentiation related factor 1)
- CYFIP2 (cytoplasmic FMR1 interacting protein 2)
- AK027173
- ZSWIM8 (zinc finger SWIM-type containing 8)
- AF086474
- MKLN1 (muskelin 1)
- ABHD2 (abhydrolase domain containing 2, acylglycerol lipase)
- NME3 (NME/NM23 nucleoside diphosphate kinase 3)
- TPRN (taperin)
- 3193
- BHLHE40 (basic helix-loop-helix family member e40)
- ESRRA (estrogen related receptor alpha)
- DUSP4 (dual specificity phosphatase 4)
- PIGX (phosphatidylinositol glycan anchor biosynthesis class X)
- RHOT1 (ras homolog family member T1)
- BBS1 (Bardet-Biedl syndrome 1)
- RPL17 (ribosomal protein L17)
- ZCCHC2 (zinc finger CCHC-type containing 2)
- FAM149B1 (family with sequence similarity 149 member B1)
- TSC22D1 (TSC22 domain family member 1)
- GABARAP (GABA type A receptor-associated protein)
- TBC1D20 (TBC1 domain family member 20)
- MSTO1 (misato mitochondrial distribution and morphology regulator 1)
- IKZF5 (IKAROS family zinc finger 5)
- UBE2D1 (ubiquitin conjugating enzyme E2 D1)
- SPPL3 (signal peptide peptidase like 3)
- ID3 (inhibitor of DNA binding 3)
- CHMP1B (charged multivesicular body protein 1B)
- SIPA1L2 (signal induced proliferation associated 1 like 2)
- TMEM69 (transmembrane protein 69)
- RGS12 (regulator of G protein signaling 12)
